Organism: Homo sapiens
Source: Enrichr library RNAseq Automatic GEO Signatures Human
Set type: genes differentially expressed between conditions of a GEO RNA-seq study

Up-regulated or higher (250):
SCNN1A, REPIN1, USP9Y, GDF15, CDH1, CAMK2B, CXCL16, SERF1B, ARFGEF3, LSR, CYB5D1, FAAH, GULP1, KCNN2, MBOAT2, MME, SEPTIN5, C19orf48P, JMJD8, B4GALNT4, NKX3-1, SMCO4, PLPPR2, ARHGEF26, FBXO25,
AP1M2, METTL26, EPHX2, SCMH1, ICA1, SLC30A4, ZBED1, BTBD2, GRK1, STEAP1, PCSK6, PPFIA2, EFNA3, ENDOD1, MAGEA6, FOLH1, SPON2, BMPR1B, GTF2H2, PODXL2, DDX3Y, BSCL2, PPDPF, ERGIC1, RBM47,
EPCAM, ELMO3, MIMS2, HOMER2, FOXA1, EMC10, C1orf210, SNN, ATPAF1, CLDN7, SARAF, TMEM98, GATD3, C1orf21, CTSH, GPR158, AGTRAP, F11R, PRKCZ, TM7SF2, PLPP1, ROGDI, TBL1XR1, CREB3L4, CISD3,
SYTL1, SULT1A1, CH507-9B2.3, NAALADL2, LAD1, EIF4EBP3, ABCC4, AR, PCCB, H2BC12L, RAB3B, SLC25A33, FAM234A, PRAME, STEAP2, IDH2, ODC1, SMPDL3B, AGBL5, SORD, DHRS7, PLEKHB1, NUDT16, GAGE2E, CPE,
HOXB13, TKFC, H2BC21, AMACR, CYB5A, ZBTB42, GABRB3, REEP6, FBXL17, MAL2, RAB25, GGCT, TMEM184A, CBS, NCAM2, SPINT2, ZNF518B, MAGEF1, MTAP, GOLPH3L, LPCAT3, ARG2, MAZ, ALDOC, TMEM9,
PLPP5, MAOA, DCAF6, ATP6V0E2, LITAF, FOCAD, FNDC10, RP11-124L9.2, GSR, IGFBP2, ZNF358, NETO2, GLB1L2, DEGS1, INTS10, CERS4, EFNA5, FECH, SESN3, NIPSNAP1, TBPL1, HSD17B4, MAPK8IP1, LPAR3, KLK3,
MPV17L, TNFRSF19, OVOL2, CRACR2B, FAM174B, SYT4, DBNDD1, ZP3, CCDC106, TMPRSS2, CAB39L, SORD2P, CD164, ATP5IF1, ERBB3, SERINC5, NDUFB10, TRIM49D1, AIF1L, CLDN4, ACADSB, PLPP6, PARVB, CYB561, ALDH1A3,
GTF2H2C, PRR15L, OCLN, MARVELD2, PIR, MPC2, CKB, SELENBP1, TTC39A, SLC16A1, SPINT1, NMRAL1, CLDN3, MAGEA2, RPS4Y1, C8orf82, NUDT8, PEX10, RAMP1, ECH1, COXFA4L2, H1-2, B3GALT6, TSPAN13, SEMA4A,
SLC2A12, TMEFF2, TMEM25, MTARC1, ESRP1, ESRP2, ACSM1, SNRPN, AMD1, DHRS13, IRF6, SYNE4, RASSF3, SLC25A10, PDE9A, VWA1, TMT1A, PRKACB, PRSS8, ST14, C11orf71, MIEN1, REPS2, IDH1, HPN,
EEF1A2, SLC45A3, SOWAHB, TRAF4, RPL22L1, SMO, SLC6A8, PRKD1, CMTM4, PIGM, TMC4, JPT2, SEC11C, SPRYD4, EEPD1, LRP3, IL6R, TCTA, SELENOP, DUS1L, KLK4, PHGDH, TRPM4, OXCT1, DCXR

Down-regulated or lower (250):
EPHA2, MTCO1P12, MYL6P2, RPL4P3, MSN, EHD2, ZNF185, SDC4, IER5, HSPA1L, ROBO4, MOB1A, SERPINE2, TNFSF15, AF131215.1, ITGA2, CLIC4, TRAM2, EZR, EHD1, PTPRE, OSBPL3, HCK, ADGRE5, PARP6,
RAI14, ELK3, MVP, BCAR3, RP11-343B5.1, ARL4A, TUBA1A, MYBL1, FRMD6, AC068137.13, RP11-697N18.1, TEAD1, HSPA8P14, LDLR, PLCB3, B3GNT2, H3-5, KCTD12, ABL2, PPP1R18, SAMD4A, TBC1D2, MCAM, STAMBP, LMNA,
CYCSP48, PPP1R13L, CORO1C, ACSL4, NABP1, KLF7, STAT6, ACSL5, RP11-214N15.5, STK10, SH2B3, RP11-204K16.1, MLKL, NAGS, SERPINE1, LMO7, GAB2, HLA-V, CCDC80, WWC2, MTND4P12, MGLL, CELF2, DIAPH2, SSTR2,
SLC12A4, CTSC, UNC13D, SLC25A24, STK4, ADGRL2, NPTN, CERK, CTC-512J14.7, TMEM256-PLSCR3, SMURF2, DLC1, POTEJ, TENT5A, PYGL, PFN1P11, UBE2D3P2, FLNC, NNT, ALDH7A1, STAMBPL1, ITGA5, GPRC5A, RHOG, PTPN12,
EXOC6B, ADAM8, TOR4A, FGFR1, FHL2, ITGA3, AC113404.1, FRMD4A, RP11-51O6.1, ADAMTSL5, NBPF9, IQGAP1, HLA-B, OSMR, MMP14, CAVIN1, SERTAD2, MTRNR2L3, CCN1, IFITM2, GCNT2, MAP7D3, SEMA3C, SLCO3A1, ASPH,
SFN, VASP, MECOM, PHLDA1, FMNL1, SPAG9, UBBP1, RPL24P4, TMEM43, ZEB2, AP3B1, RBMS1, IFIT1, SPTBN1, JAK1, SPI1, NFE2L3, TPM4, DST, CDC42EP2, CHRNB1, PAM, SYDE1, CTSA, DSE,
BRWD3, TRIP10, HCLS1, NLRP1, AC013461.1, RP11-543E8.2, SAMD9, AGPS, LIF, COX5BP1, RP11-538P18.1, NAB1, RP11-313E4.1, HK2, DPP9, PDLIM7, PTPN14, STC1, ITPRIP, ANLN, RGPD8, CCN3, IFIT3, ACTR2, PLS3,
LRRK1, CTB-85P21.1, APOBEC3C, SCRN1, RBMS2, RP11-344H11.5, TIPARP, EXOC2, EEF1A1P15, EEIG2, UBBP4, CLPTM1, ZMYM3, EIF1AXP1, ANTXR1, AHNAK2, TNS3, MYO1B, SVIL, MPP1, PHF3, NR3C1, EPB41L2, INF2, CRIM1,
EXT1, RPS23P7, PVR, ANK2, GPRIN1, IFIT2, LAMB3, TRABD2A, KLF6, NCEH1, IKBIP, HLA-E, PAQR5, FMNL2, IFIH1, RIGI, RP11-416L21.2, ETS1, STK17B, POTEKP, NAV2, RAP2C, ANTXR2, BASP1, RASSF4,
FERMT2, SNAPC1, RICTOR, SLF2, CCDC82, EEF1A1P10, ALMS1, PMAIP1, CSGALNACT2, PAK1, LGALS3BP, SP140, MYOF, SIX1, MET, SH3KBP1, RUNX1, GNAI2, EHBP1L1, DENND3, PMP22, RNF217, ARHGEF2, RNF19B, ABLIM3

Set: Tumour Non-Coding Ghsros Lncap GSE103320 1
Study: GSE103320
